Organism: Homo sapiens
Source: Harmonizome dataset LINCS L1000 CMAP Signatures of Differentially Expressed Genes for Small Molecules
Set type: small molecule perturbation
Association: gene-small molecule associations by differential expression of gene following small molecule perturbation
Measurement: gene expression by L1000 assay

Increased expression (74):
1060P11.3, ADGRG1, ALDH1A1, ALDH1A2, ASNS, BEX1, CITED2, CLEC11A, COL3A1, COL9A3, CTSG, DDIT4, DDX3Y, DKK1, DNAJC12, EFNA1, EIF1AY, ELANE, EMX2, ENPEP, FADS1, FAM117A, FOXJ3, GDF15, GREB1,
GRIA2, HIP1R, HOXC6, HSPB8, IGF2BP3, KDM4B, KDM5D, KLHL21, LAMP1, LAMP5, LOC100505650, MAOA, MGP, MMP7, MSX1, MUC1, MYO6, NPIPB3, NPY1R, P3H2, PDZK1, PDZK1IP1, PFKP, PRUNE2, PSAT1,
PTGER3, RAB11FIP2, RAMP1, RNASE2, RPS4Y1, S100P, SAT1, SEL1L3, SIAH2, SLC4A4, SORBS2, SYT1, TACSTD2, TARP, TBL1X, TESC, TGFA, TLK2, TNFSF10, TRPM4, TUBB2A, TXNIP, YARS1, ZBTB20

Decreased expression (91):
EVI2A, RFTN1, LPXN, CHEK1, MAGEA12, MAGEA6, CLEC2B, GOLT1B, MAGEA1, DSP, PIP, KRT17, G0S2, PLS3, CCT2, TSPAN13, PBK, EIF1AX, SCAND1, GMNN, CPB1, PLA2G2A, MECOM, GNG11, GGH,
DSG2, EIF5A, G3BP1, MAN1A1, ARL4C, CD53, ID3, MAGEA3, PAPSS2, LYPLA1, OXA1L, CD52, UFM1, ENC1, HOXD1, GREM1, KRT5, CCL19, NR4A1, DAB2, TRPS1, S100A13, SNX7, COCH, CNN3,
EFEMP1, SUCLA2, CLNS1A, KRAS, DPYD, REEP5, MDFIC, TENT4A, SGK1, NRIP1, HDGFL3, POLR2K, HLA-DQA1, MRPL15, TFRC, SDC2, FHL1, WIPF1, HIF1A, ENPP2, KRT14, ETS2, RECQL, ZNF331, SMC1A,
HSBP1, IL13RA2, PEG10, PRKCI, SNX2, PRRX1, CYCS, SEC22B, SEMA3C, TFPI2, INSIG1, TOP2A, DLD, PAFAH1B1, C6orf62, ATF1

Gene list: BRD-A38425832_NCGC00229596-01_MCF7_24.0_h_10.0_um
